Set: GSE248858 1 V 7 TCPOBOP MOUSE
Species: Mus musculus
Database: Enrichr library RummaGEO DrugPerturbations 2025
Study: GSE248858
Set type: genes differentially expressed after treatment with a drug or compound
Resource: https://rummageo.com/

Up-regulated or higher (696):
Aadac, Aamdc, Abcb11, Abcc4, Abhd10, Abhd17c, Abhd6, Acaa2, Acadl, Acadm, Acp1, Acta1, Actr3, ADH1C, Adh5, Adra1d, Adss1, Agmo, Ak3, Akr1a1, Alg14, Alg5, Anp32a, Anp32b, Ap3b1,
Ap4s1, Aph1b, Apoa2, Apoa4, Apoh, Apoo, Apool, Aqp9, Arfip1, Por, Arln, Arpc1a, Arpc2, Arpc3, Arpc4, Arpc5, Arpp19, Arsg, Asah2, Asdurf, Atf1, Atg3, Atg5, Atg7, Atp5mc3,
Atp5mj, Atp5mk, Atp5pb, Atp5pd, Atp5pf, Atp6v1a, Atp6v1f, Atp6v1g1, Atraid, Atxn7l3b, Aurka, B2m, Bag1, Bcap31, Bckdhb, Bdh1, Blmh, BOD1L1, Bphl, Bsg, Bst2, Btbd1, Btd, Btf3, Bud31,
Ca1, Cab39, Cab39l, Calm1, Calm2, Cast, Cbx3, Ccn4, Ccni, Cct2, Cct3, Cct4, Cct7, Cct8, Ccz1, Cd47, Cd63, Cdc42, Cdc5l, Cebpz, Cenpe, Cfap69, Cfdp1, Chchd2, Chchd3,
Chic1, Chmp2a, Chmp2b, Chmp3, Chmp4b, Chmp5, Chn2, Ciao2a, Ckap2, Ckap5, Clta, Clu, Cmas, Cmbl, Cmpk1, Cnpy2, Coa6, Colec12, Commd1, Commd2, Cops4, Cops5, Cops6, Cox4i1, Cox5a,
Cox6b1, Cox7a2, Cox7a2l, Cox7b, Cox7c, Coxfa4, Cpped1, Cpq, Cpz, Crip2, Crls1, Cryz, Csnk2a1, Csrp3, Ctsl, Cwc15, Cyb5a, Dars1, Dctpp1, Ddx10, Decr1, Denr, Depdc7, Dera, Dhfr,
Dhrs7, Dipk1a, Dlg1, Dlx3, Dmrtb1, Dnaja3, Dnajc14, Dnajc2, Dnajc30, Dpy30, Dpys, Dstn, Dync1i2, Dynlrb1, Dynlt3, Ebag9, Echdc1, Eci1, Ect2, Eef1a1, Eef1akmt1, Eef1b2, Eef1g, Egln3, Eif1ax,
Eif2ak2, Eif2s2, EIF2S3, Eif3m, Eif4b, Eif4e, Eif5, Eif5b, Elf1, Elob, Elovl2, Emc2, Emc3, Erap1, Erc2, Esco1, Esd, Esf1, Etf1, Etfa, Etfb, F10, F13b, Fabp1, Fam107b,
Fam171a1, Fam32a, Fars2, Fbxl7, Fdx1, Fetub, Fez2, Fgd4, Fkbp1a, Fndc5, Frg1, G3bp2, Gabarap, Gadd45b, Galk2, Galm, Gbe1, Gcc2, Gclm, Gdf15, Gdi2, Gemin7, Ghitm, Gimd1, Ginm1,
Gjb5, Glod4, Glrx, Glrx3, Glrx5, Gm2a, Gna14, Gnai3, Gnb1, Gpbp1, Gpx1, Gpx4, Grb2, Gsto1, Gstt1, Gtf3c6, Gsr, H2az2, H3-3A, H3-3B, Hadh, Hadhb, Hat1, Hdgf, Hebp1,
Hibadh, Hibch, Hint1, Hmgcl, Hmgn1, Hmgn5, Hnmt, Hnrnpab, Hprt1, Hpx, Hsbp1, Hsd17b11, Hsd17b2, Hspd1, Dap, Idh1, Idh2, Ifnar2, Ilrun, Immp1l, Immp2l, Immt, Irf9, Isoc1, Jazf1,
Jkamp, Katna1, Kdg4, Kdsr, Kif5b, Sco1, Kmt5a, Lactb, Lamtor1, Lamtor2, Laptm4a, Larp1b, Larp7, Lcn2, Dld, Lect2, Lhx6, Lias, Lipc, Lpl, Lratd1, Lrrc20, Lypla1, Maea, Malsu1,
Maob, Mbd2, Mbl2, Mcee, Mdfic, Mdh1, Mdh2, Meig1, Melk, Memo1, Metap2, Mettl15, Mgst1, Micos13, Minpp1, Atr, Mmadhc, Mob2, Mob3b, Mpc2, Pfn2, Mphosph8, Mrpl1, Mrpl15, Mrpl28,
Mrpl46, Mrpl51, Mrpl9, Mrps18c, Mrps28, Mrps6, Msl3, Msra, Mtch2, Mtfr1, Mtln, Mtpn, Mttp, Mtx2, Naa50, Naaladl2, Nab1, Naca, Nadk, Ncald, Ncapg2, Nceh1, Ndrg1, Drg1, Ndufa10, Ndufa2,
Ndufa5, Ndufa8, Ndufa9, Ndufb1, Ndufb11, Ndufb3, Ndufb6, Ndufb9, Ndufc2, Ndufs4, Ndufs5, Ndufs6, Ndufv2, Nebl, Nedd9, Nfia, Nfib, Nfu1, Nhp2, Nkap, Nkapl, Nmt1, Nnt, Nostrin, Npepps,
Npm1, Nqo1, Nrg1, Nt5e, Nucks1, Nucleolin, Nudcd2, Nudt19, Nudt4, Nxt1, Omd, Orai3, Ormdl1, Ormdl3, Ost4, Ostf1, Otc, P2rx4, Pabpc1, Pals2, Pank1, Pard3b, Park7, Parl, Pbrm1,
Pcbd1, Pcmt1, Pdcd10, Pdha1, Pdlim5, Pef1, Percc1, Pex7, Pfdn1, Pfdn5, Pggt1b, Pgk1, Pgrmc1, Phax, Phf3, Pik3cb, Pitpnc1, Pkp4, Pla2g12b, Plekhf2, Pola1, Polr2k, Pomp, Ppa2, Ppia,
Ppig, Ppp1r11, Ppp2ca, Ppp2r3a, Ppp2r5c, Ppp3ca, Ppp3r1, Prdx1, Prdx2, Prdx3, Prdx5, Prkaca, Prom1, Pros1, Prss22, Psma1, Psma2, Psma4, Psma5, Psma6, Psmb1, Psmb2, Psmb4, Psmb6, Psmb7,
Psmb8, Psmc1, Psmd1, Psmd10, Psmd12, Psmd7, Psme2, Psmg1, Psrc1, Ptges, Ptges3, Ptgr3, Ptp4a2, Qtman, Rab10, Rab11a, Rab14, Rab21, Rab2a, Rab5if, Rab7, Rab9, Rac1, Rala, Ralbp1,
Rarres1, Rbp1, Rdh14, Rdx, Reps2, Rer1, Rgn, Rheb, Rhoa, Rhog, Rhou, Rnf10, Rnf11, Rnf115, Rnf128, Rnf7, Rpe, Rpl11, Rpl13a, Rpl14, Rpl15, Rpl17, Rpl18a, Rpl19, Rpl22,
Rpl23, Rpl23a, Rpl24, Rpl27, Rpl27a, Rpl36al, Rpl38, Rpl4, Rpl6, Rpl7, Rpl7a, Rpl7l1, Rpl8, Rpl9, Rplp2, Rps11, Rps13, Rps14, Rps21, Rps23, Rps25, Rps27a, Rps27l, Rps3, Rps3a1,
Rps4x, Rps5, Rps6, Rps8, Rps9, Rragc, Rtf2, Rtn3, Rwdd1, S100a10, S100a11, S100g, Sar1b, Scai, Scamp1, Sdf4, Sdhc, Sdhd, Sec62, Seh1l, Selenow, Sem1, Senp6, Sephs2, Serbp1,
Serpina6, Serpind1, Serpinf2, Set, Sgpp2, Sh2d1a, Sh3yl1, Siae, Sidt1, Skp1, Slbp, Slc13a3, Slc16a7, Slc25a20, Slc35f5, Smc1a, Smc2, Smc3, Smc4, Smc6, Smco4, Smim10l1, Smim19, Smim30, Smim7,
Smpd3, Snap29, Snrpd2, Snx10, Snx3, Snx7, Socs6, Sod1, Sod2, Sorcs3, Sox4, Spg21, Spon2, Spryd7, Sptssa, Sqor, Sqstm1, Srsf9, Srxn1, St13, Stau2, Stbd1, Strap, Stxbp3, Sub1,
Sucla2, Suclg1, Suclg2, Sugct, Sugt1, Sumo1, Supt4a, Suz12, Syap1, Syn2, Syt1, Tacr1, Tbca, Tbck, Tc2n, Tceal1, Tceal9, Tcf7l2, Tcp1, Tex11, Tfcp2l1, Tgds, Thap11, Thap4, Thoc3,
Timcc, Timm17b, Timm8a1, Timp1, Tma7, Tmbim6, Tmeff2, Tmem135, Tmem160, Tmem171, Tmem176b, Tmem205, Tmem242, Tmem70, Tnfrsf19, Tomm20, Tomm22, Tomm6, Tomm7, Tomm70a, Top1, Tpk1, Trpt1, Tsn, Tspan12,
Tspo, Ttc39b, Tusc2, Txn1, Txndc17, Txnl1, Ube2a, Ube2d3, Ube2g1, Ube2h, Ube2l3, Ube2r2, Ube2z, Ubl3, Uchl5, Ufc1, Uhrf2, Uqcc1, Uqcr11, Uqcrb, Uqcrc2, Uqcrfs1, Uqcrh, Uqcrq, Utp3,
Vapa, Vcp, Vdac1, Vdac2, Vdac3, Vps29, Vps36, Vti1b, Washc3, Wbp1l, Wdr83os, Xrcc4, Yaf2, Ythdf2, Ywhab, Ywhae, Zc3h15, Zfp367, Zfp637, Zfp706

Down-regulated or lower (1221):
Aagab, Aasdh, Aatk, Abca2, Abca7, Abcd4, Abcg5, Abcg8, Ablim3, Acap1, Acap3, Ache, Ccr10, Acp6, Actl6b, Actr8, Acvr2b, Ada, Adamts14, Adamtsl2, Adat1, Adcy9, Adnp, Adpgk, Agfg2,
Agrp, Ahcyl1, Ahdc1, Aicda, Aifm3, Airim, Akap8l, Alg10, Alkbh2, Alkbh4, Alkbh6, Alms1, Amigo3, Ampd1, Ampd2, Ampd3, Angptl8, Ankdd1a, Ankrd1, Ankrd10, Ankrd23, Ankrd39, Ankrd52, Ankrd54, Anks3,
Ankzf1, Aopep, Ap1g2, Ap2a1, Ap3d1, Ap4m1, Ap5z1, Hap1, Araf, Arap1, Arfgap1, Arfip2, Arhgap27, Arhgap39, Arhgef1, Arhgef18, Arhgef19, Arhgef25, Arhgef37, Arid3b, Arl14ep, Arl14epl, Armc5, Arrb2, Arrdc2,
Arsa, Asap3, Ascl1, Aspdh, Aspscr1, Atat1, Atf7, Atg2b, Atn1, Atoh8, Atosb, Atp13a1, Atp13a2, Atp23, Atp6v1g2, Atp7b, Atpsckmt, Atrip, Atxn1, Atxn2, Atxn2l, Atxn7, Atxn7l2, Avpr2, B3gnt8,
B4galt3, B4galt5, B4galt7, Bag6, Bahcc1, Barhl1, Baz2a, Bbof1, Bbs1, Bcat2, Bcl7a, Bcl9, Bcl9l, Bdkrb1, Bicra, Bmp1, Bmp10, Bnip5, Brat1, Brca2, Brd3os, Brf1, Brms1l, Brpf1, C1qtnf12,
Cacna1a, Cacna2d2, Cadm4, Calcoco1, Camkk1, Camkk2, Camsap3, Camta1, Cant1, Capn15, Card10, Card9, Cars1, Casc3, Cbx2, Cc2d1b, Ccar2, Ccdc137, Ccdc142, Ccdc157, Ccdc159, Ccdc163, Ccdc183, Ccdc190, Ccdc66,
Ccdc78, Ccdc88b, Ccdc9, Ccdc97, Ccl25, Ccnj, Ccnk, Ccnl2, Ccp110, Cd40, Cdc23, Cdc37l1, Cdc42bpb, Cdh16, Cdip1, Cdk12, Cdk16, Cdk2, Cdk20, Cdk5, Cdk8, Cdk9, Cdkn2aip, Celsr2, Cenatac,
Cenpo, Cenpt, Cep131, Cep152, Cep164, Cep295, Cfap45, Cgn, Chad, Chadl, Chaf1a, Chd3, Chd6, Chd8, Chfr, Chpf2, Chrd, Chrna5, Chst12, Cic, Cimap1b, Cirbp, Ciz1, Clasrp, Clcn2,
Clk2, Clk3, Clrn3, Cmtr1, Cnnm3, Cnot10, Cnot3, Cntrl, Col13a1, Col18a1, Col26a1, Col27a1, Col7a1, Col9a3, Cpsf1, Cpsf7, Crb2, Crebzf, Crip3, Crlf2, Crtc1, Crtc2, Cry2, Csad, Csf1,
Ctcfl, Ctif, Ctu2, Cxcl12, Cxxc1, Cyb561a3, Cyb5r1, Daam2, Dagla, Dalrd3, Dbndd1, Dcaf15, Dcp1a, Dctn1, Ddb2, Ddn, Ddx11, Ddx17, Ddx23, Ddx27, Ddx39b, Ddx51, Dele1, Dennd1c, Dennd6b,
Dgkq, Dguok, Dhodh, Dhrs11, Dhx30, Dhx33, Dhx34, Dhx38, Dhx57, Dido1, Dlgap4, Dmap1, Dmpk, Dmtf1, Dna2, Dnaaf8, Dnah10, Dnah17, Dnai4, Dnajb5, Dnajc16, Dnajc22, Dnajc4, Dnase1, Dnhd1,
Dnmt3a, Dock5, Dock6, Dolpp1, Dop1a, Dot1l, Dph1, Dph7, Dpm1, Dscc1, Dstyk, Dtx3, Dus3l, Dusp4, Dvl3, Dxo, Dync1i1, Dync2i2, Dyrk3, E4f1, Edc4, Efcc1, Efna3, Eif4g3, Ell,
Elmo2, Eme2, Eml3, Endov, Entrep3, Ep400, Epb41, Epcip, Eral1, Ercc4, Ercc6, Esrp2, Evpl, Ewsr1, Exd2, Exoc3l2, Exosc10, Exosc5, Exph5, Faah, Fads3, Fam186a, Fam193b, Fam219a, Fam228a,
Fam228b, Fam3a, Fam98c, Fance, Fanci, Fastk, Fbf1, Fbh1, Fblim1, Fbrs, Fbrsl1, Fbxl18, Fbxl20, Fbxl6, Fbxo27, Fbxw5, Fcsk, Fgf11, Fgf21, Fgf22, Fgfr4, Fhip2a, Fhip2b, Fhod1, Fkbp15,
Flad1, Flt3l, Flywch1, Fndc4, Foxj2, Foxk1, Foxp4, Foxred1, Foxred2, Frey1, Fryl, Fuz, Rufy3, G0s2, G6pdx, Gabpb2, Gabrr1, Gabrr2, Gan, Gapdhs, Garin5a, Gas6, Gba2, Gcc1, Gcgr,
Gcn1, Gdi1, Gfus, Gga3, Ghrl, Gigyf1, Glb1l, Glyctk, Gmeb2, Gmip, Gnat1, Gnl2, Golga1, Gorasp1, Gpaa1, Gpat2, Gpr137, Gpr162, Gpr17, Gprasp2, Gprc5d, Gps2, Gpsm1, Gramd1a, Gramd4,
Grik3, Grina, Grip2, Gripap1, Grk6, Gse1, Gtf2ird1, Gtf3c5, Gtpbp1, Gtpbp2, Gys1, Habp4, Hcfc1, Hdac10, Hdac3, Hdac6, Hdgfl2, Hdhd5, Heatr1, Heatr6, Hectd3, Helb, Helq, Helz2, Hgs,
Hid1, Hip1r, Hirip3, Hivep1, Hjurp, Hmbox1, Hmcn2, Hnf1a, Hnrnpa1, Hnrnpdl, Hoxa3, Hsd17b8, Hsd3b7, Hsf1, Hspa12a, Hus1, Huwe1, Id1, Idh3g, Ido1, Iffo1, Ift140, Ift172, Ighmbp2, Iglon5,
Ihh, Ikbkb, Il18rap, Ilkap, Ing4, Ino80, Ino80e, Inpp5b, Inpp5e, Inppl1, Ints1, Ints13, Ip6k1, Ipo4, Iqcn, Iqsec1, Iqsec3, Irak4, Irf1, Irf3, Isca2, Isyna1, Itga10, Itga5, Itgb1bp2,
Itih3, Izumo4, Jak3, Josd2, Kank1, Kat2a, Kat5, Kat6b, Katnb1, Kcnb1, Kcnc3, Kctd18, Kdm3b, Kdm4a, Kdm5c, Kdm6b, Khdc4, Khnyn, Khsrp, KIAA1958, Kif24, Kif5a, Kif7, Kifc2, Kifc3,
Kit, Klc1, Klhdc7b, Klhl36, Kmt2a, Kmt2b, Kmt2d, Kmt5c, Krabd3, Krt28, Kyat1, Lamtor3, Ldb1, Leap2, Leng8, Letmd1, Lfng, Lgr5, Lims2, Lins1, Llgl1, Lmbr1l, Loxl3, Lpar3, Lrch4, Lrfn4,
Lrig3, Lrrc4, Lrrc45, Lrrc56, Lsmem2, Ltbp3, Ly6g5b, Ly6h, Lysmd4, Lztr1, Lzts3, Madd, Mafg, Mamdc4, Man2c1, Map2k7, Map3k3, Map4k2, Map7, Mapk8ip3, Mapkbp1, Mark2, Mast1, Mast2, Mast3,
Mast4, Matcap1, Mau2, Mavs, Mbd6, Mcoln1, Mcrs1, Mdc1, Mdn1, Med1, Med12, Med13l, Med15, Med23, Med24, Med9, Mettl14, Mettl17, Mettl3, Mgrn1, Micall1, Mideas, Mief2, Mier2, Mif4gd,
Mink1, Mknk1, Mks1, Mlh1, Mlst8, Mlxip, Mlxipl, Mmp25, Mnt, Mocs1, Mon2, MORC2, Mphosph9, Mpp4, Mprip, Mpzl3, Mroh1, Mroh2a, Mroh6, Mroh7, Mrpl37, Mrpl4, Mrs2, Mrtfa, Mms19,
Ms4a8a, Mtcp1, Mthfsd, Mtmr3, Mtnap1, Mtus2, Muc6, Myo19, Myo7a, Myo9b, Myom1, Myrf, N4bp2l1, Naprt, Nbeal2, Ncapd3, Ncoa3, Ncstn, Nde1, Ndor1, Ndst2, Neil1, Neurl4, Nf2, Nfat5,
Nfrkb, Nhej1, Niban3, Nipsnap2, Nisch, Nktr, Nlgn2, Nnat, Nodal, Nopchap1, Notch1, Notch2, Notum, Noxa1, Npbwr1, Npepl1, Nphp3, Npr2, Nprl3, Npy, Nr1d1, Nr1i3, Nr2c2, Nr2e1, Nrbp2,
Nrde2, Nrxn2, Nsmf, Nsun5, Nt5dc3, Nthl1, Ntn3, Ntng2, Nuak2, Nudt22, Numa1, Nup188, Nup42, Nup85, Nup88, Nupr2, Nxf1, Oat, Ocel1, Odf2, Ogt, Olfm1, Optn, Or2c1, Or51a7,
Or52h1, Osbpl11, Osgepl1, Otub2, Otud5, Oxa1l, P3h2, Pabpn1, Pacs2, Palm, Pank4, Paox, Parp2, Parp3, Parp4, Parp6, Patl1, Paxip1, Pced1a, Pcgf2, Pcnx1, Pcnx3, Pcp4l1, Pcsk7, Pcyt2,
Pde4a, Pde4c, Pde6g, Pde7a, Pde8b, Pdzd4, Peds1, Pex10, Pex11g, Pfkfb1, Pfkfb2, Pgghg, Pgs1, Phactr4, Phf1, Phf12, Phf21b, Phkg2, Phlda2, Phrf1, Phykpl, Pi4k2a, Pias3, Pick1, Pidd1,
Pierce2, Pigo, Pik3r2, Pim1, Pipox, Pitpnm2, Pkd2l1, Pkdrej, Pkn3, Pkp3, Pla2g4b, Plcb3, Plekha5, Plekha6, Plekhg3, Plekhh2, Plekhn1, Plin4, Plppr3, Plscr3, Plxna1, Pmm1, Pnisr, Pnkd, Pnkp,
Pnma1, Pnn, Pnpla6, Pnpla7, Podnl1, Pogz, Pold1, Polg, Polg2, Poll, Polr1b, Polr2a, Polr3a, Polr3c, Polr3d, POM121C, Pomgnt2, Pomt1, Ppara, Ppard, Ppfia1, Ppip5k1, Ppp1r12b, Ppp1r12c, Ppp1r13l,
Ppp1r14a, Ppp1r3c, Ppp2r5d, Ppp6r2, Pram1, Prdm10, Prdm9, Prex1, Prickle3, Prickle4, Prkag3, Pkd1, Prodh, Prodh2, Prokr2, Proser1, Proser3, Prox1, Prr14, Prrc2a, Prss53, Psen2, Ptk2b, Ptpdc1, Ptpn23,
Pxn, Rab11fip4, Rab26, Rab36, Rab39b, Rab3a, Rabggta, RABL2B, Rabl6, Rac3, Rad52, Rad54l2, Rad9a, Ranbp10, Ranbp3l, Rapgefl1, Rara, Rasal2, Rasgrp2, Raver1, Rbbp5, Rbck1, Rbm22, Rbm28, Rbm33,
Rbms2, Rcan2, Pan2, Recql, Recql5, REN, Reps1, Rexo1, Rexo2, Rexo4, Rfx1, Rfx5, Rfx7, Rgl2, Rgl3, Rgp1, Rgs20, Rhbdl1, Rhot2, Ribc1, Rictor, Rilp, Ring1, Ripor3, Rmc1,
Rmdn2, Rnase12, Rnf123, Rnf126, Zfp36, Rnf181, Rnf186, Rnf215, Rnf31, Rnf39, Rnf43, Rnft2, Rpap1, Rpp40, Rps6kb2, Rragd, Rreb1, Rrp1b, Rtbdn, Rtel1, Rtl5, Rtp3, Rufy2, Rusc2, Rusf1,
Saal1, Sall1, Sars2, Sart3, Sbf1, Sbno2, Scaf1, Scaf4, Scnn1a, Scrib, Sec24c, Sec31b, Secisbp2, Secisbp2l, Selp, Sema4b, Sema4c, Senp1, Senp3, Septin1, Serac1, Setd1a, Setd1b, Sf3a1, Sf3a2,
Sftpd, Sfxn3, Sgsm3, Sh2b1, Sh2d5, Sh3gl1, Sh3glb2, Shank3, Sharpin, Shprh, Sike1, Sipa1, Sirt2, Sirt4, Sirt6, Sirt7, Six5, Skic2, Slc12a5, Slc12a6, Slc12a7, Slc16a11, Slc17a2, Slc19a1, Slc22a17,
Slc24a1, Slc25a19, Slc25a22, Slc25a28, Slc25a34, Slc25a35, Slc25a38, Slc26a11, Slc27a3, Slc29a1, Slc35a2, Slc35a4, Slc35b3, Slc38a7, Slc39a2, Slc45a1, Slc6a4, Slc9a1, Slc9a5, Slx4, Smad7, Smarcc2, Smarcd1, Smarcd3, Smg5,
Smg7, Smpd4, Smyd2, Smyd5, Snapc1, Snapc4, Sned1, Snrnp70, Snrpa, Snx15, Snx32, Son, Sox30, Spaca6, Speg, Spen, Spns1, Sppl2b, Sptb, Srcap, Srms, Srrm2, Srrm4, Srrt, Srsf2,
Ssh3, St3gal4, Stap2, Stard8, Stard9, Stat6, Stk11ip, Stk25, Stk35, Stk38, Stk39, Stk4, Stkld1, Strn4, Stx11, Stx17, Stx1b, Stx2, Stxbp2, Styx, Suds3, Sugp2, Sun1, Supt20, Supt5,
Syngap1, Synm, Szt2, Taf1c, Taf8, Taok2, Tarbp2, Tardbp, Tarm1, Tars2, Tas1r1, Tbc1d17, Tbc1d2, Tbc1d2b, Tbce, Tbx5, Tbx6, Tcf25, Tcf7l1, Tchp, Tcim, Tead4, Tecpr1, Tedc2, Tepsin,
Tfdp1, Tfdp2, Tfe3, Thbs3, Thpo, Tiam2, Tigd5, Timm44, Tjap1, Tlcd3b, Tlcd5, Tle2, Tln1, Tmc1, Tmc8, Tmed8, Tmem116, Tmem131, Tmem150a, Tmem161a, Tmem169, Tmem178b, Tmem186, Tmem201, Tmem219,
Tmem245, Tmem25, Tmem253, Tmem259, Tmem276, Tmem278, Tmem50b, Tmem63c, Tmem72, Tmem80, Tmem8b, Tmem94, Tmod4, Tnfrsf14, Tnfrsf4, Tnk2, Tnnc2, Tnpo2, Tnrc18, Tnrc6c, Tns2, Tomm40l, Top3a, Top3b, TP53BP2,
Tpp1, Traf7, Trappc14, Trim3, Trim41, Trim44, Trim65, Trmt1, Trmt2a, Trmt44, Trmu, Tro, Trp53, Trpt1, Trub2, Tsc1, Tsc2, Tspyl4, Tssc4, Ttc4, Tti2, Ttll11, Ttll3, Ttll4, Tube1,
Tubgcp2, Tubgcp3, Tubgcp5, Tubgcp6, Tvp23a, Twnk, Tyk2, U2af2, Ubald1, Ubap1l, Ubap2l, Ube2i, Ubr2, Uckl1, Ufd1, Ulk3, Unk, Unkl, Urb1, Uros, Usb1, Usp19, Usp21, Usp35, Usp36,
Usp49, Usp54, Utp20, Uvssa, Vamp1, Vamp2, Vars1, Veph1, Vgll4, Vma12, Vps11, Vps16, Vps51, Vps52, Vps72, Vsig10l, WASHC2C, Wdcp, Wdr11, Wdr13, Wdr19, Wdr24, Wdr54, Wdr59, Wdr62,
Wdr81, Wdr97, Whamm, Wipi1, Wnt16, Wnt2b, Wrap73, Wwc1, Xab2, XNDC1N, Xpo6, Xrcc1, Xrcc3, Xylb, Xylt2, Yju2b, Zbtb4, Zbtb46, Zbtb7b, Zbtb7c, Zc3h18, Zc3h3, Zc3h4, Zdhhc17, Zdhhc24,
Zdhhc4, Zer1, Zfc3h1, Zfhx2, Zfp142, Zfp143, Zfp207, Zfp263, Zfp3, Zfp335, Zfp346, Zfp382, Zfp414, Zfp507, Zfp511, Zfp513, Zfp592, Zfp598, Zfp628, Zfp647, Zfp692, Zfp865, Zfpl1, Zgpat, Zkscan2,
Zkscan8, Zmat3, Zmiz1, Zmiz2, Zmym3, Zmynd11, ZNF174, ZNF213, ZNF282, ZNF384, ZNF395, ZNF408, ZNF446, ZNF606, ZNF7, ZNF777, Znrf1, Znrf3, Zswim4, Zswim8
